# BRD-K10846167_N-((1H-naphtho[2,3-d]imidazol-2-yl)methyl)-2-morpholino-9-(thiophen-3-yl)-9H-purin-6-amine_A375_6.0_h_10.0_um

Organism: Homo sapiens
Source: Harmonizome dataset LINCS L1000 CMAP Signatures of Differentially Expressed Genes for Small Molecules
Set type: small molecule perturbation
Association: gene-small molecule associations by differential expression of gene following small molecule perturbation
Measurement: gene expression by L1000 assay

Increased expression (130):
- 1060P11.3
- ABCA8 (ATP binding cassette subfamily A member 8)
- ACAT1 (acetyl-CoA acetyltransferase 1)
- ACLY (ATP citrate lyase)
- ADAMTS1 (ADAM metallopeptidase with thrombospondin type 1 motif 1)
- ADIRF (adipogenesis regulatory factor)
- ALCAM (activated leukocyte cell adhesion molecule)
- BSG (basigin (Ok blood group))
- BTG2 (BTG anti-proliferation factor 2)
- C1QA (complement C1q A chain)
- C3 (complement C3)
- CALM1 (calmodulin 1)
- CASP7 (caspase 7)
- CCDC85B (coiled-coil domain containing 85B)
- CCL2 (C-C motif chemokine ligand 2)
- CCL4 (C-C motif chemokine ligand 4)
- CCN1 (cellular communication network factor 1)
- CD14 (CD14 molecule)
- CD163 (CD163 molecule)
- CD69 (CD69 molecule)
- CDK5R1 (cyclin dependent kinase 5 regulatory subunit 1)
- CDKN1A (cyclin dependent kinase inhibitor 1A)
- CDKN1C (cyclin dependent kinase inhibitor 1C)
- CFH (complement factor H)
- CFLAR (CASP8 and FADD like apoptosis regulator)
- CKB (creatine kinase B)
- COL3A1 (collagen type III alpha 1 chain)
- CRIP2 (cysteine rich protein 2)
- CTSL (cathepsin L)
- CXCL2 (C-X-C motif chemokine ligand 2)
- CXCL8 (C-X-C motif chemokine ligand 8)
- DCN (decorin)
- DDAH2 (DDAH family member 2, ADMA-independent)
- DDIT4 (DNA damage inducible transcript 4)
- DUSP1 (dual specificity phosphatase 1)
- EEF1A2 (eukaryotic translation elongation factor 1 alpha 2)
- EFEMP1 (EGF-like fibulin extracellular matrix protein 1)
- EGR1 (early growth response 1)
- EGR3 (early growth response 3)
- EIF4A1 (eukaryotic translation initiation factor 4A1)
- EIF5A (eukaryotic translation initiation factor 5A)
- ENO1 (enolase 1)
- EPHX1 (epoxide hydrolase 1)
- FOLH1 (folate hydrolase 1)
- FOSB (FosB proto-oncogene, AP-1 transcription factor subunit)
- FOXO4 (forkhead box O4)
- GADD45B (growth arrest and DNA damage inducible beta)
- GANAB (glucosidase II alpha subunit)
- GATA2 (GATA binding protein 2)
- GDI2 (GDP dissociation inhibitor 2)
- GPD1L (glycerol-3-phosphate dehydrogenase 1 like)
- GPX1 (glutathione peroxidase 1)
- GPX3 (glutathione peroxidase 3)
- GSN (gelsolin)
- GSTA4 (glutathione S-transferase alpha 4)
- H1-2 (H1.2 linker histone, cluster member)
- HDLBP (high density lipoprotein binding protein)
- HES1 (hes family bHLH transcription factor 1)
- HLA-DPB1 (major histocompatibility complex, class II, DP beta 1)
- HLA-DQB1 (major histocompatibility complex, class II, DQ beta 1)
- HMOX1 (heme oxygenase 1)
- HOXA5 (homeobox A5)
- HSP90AB1 (heat shock protein 90 alpha family class B member 1)
- HSPA6 (heat shock protein family A (Hsp70) member 6)
- ID1 (inhibitor of DNA binding 1)
- ID2 (inhibitor of DNA binding 2)
- ID3 (inhibitor of DNA binding 3)
- IDH2 (isocitrate dehydrogenase (NADP(+)) 2)
- IER2 (immediate early response 2)
- IER3 (immediate early response 3)
- IGFBP3 (insulin like growth factor binding protein 3)
- IGHM (immunoglobulin heavy constant mu)
- JUNB (JunB proto-oncogene, AP-1 transcription factor subunit)
- KLF10 (KLF transcription factor 10)
- KLF2 (KLF transcription factor 2)
- KLF6 (KLF transcription factor 6)
- LTB (lymphotoxin beta)
- LTBP3 (latent transforming growth factor beta binding protein 3)
- LYN (LYN proto-oncogene, Src family tyrosine kinase)
- MAFB (MAF bZIP transcription factor B)
- MDFIC (MyoD family inhibitor domain containing)
- MOXD1 (monooxygenase DBH like 1)
- MYC (MYC proto-oncogene, bHLH transcription factor)
- NEFL (neurofilament light chain)
- NFKBIA (NFKB inhibitor alpha)
- NHERF1 (NHERF family PDZ scaffold protein 1)
- NPDC1 (neural proliferation, differentiation and control 1)
- NR4A1 (nuclear receptor subfamily 4 group A member 1)
- NR4A2 (nuclear receptor subfamily 4 group A member 2)
- NUPR1 (nuclear protein 1, transcriptional regulator)
- PBX3 (PBX homeobox 3)
- PCSK6 (proprotein convertase subtilisin/kexin type 6)
- PDGFRA (platelet derived growth factor receptor alpha)
- PEBP1 (phosphatidylethanolamine binding protein 1)
- PIM1 (Pim-1 proto-oncogene, serine/threonine kinase)
- PLA2G2A (phospholipase A2 group IIA)
- PMAIP1 (phorbol-12-myristate-13-acetate-induced protein 1)
- POLR2E (RNA polymerase II, I and III subunit E)
- PRKACB (protein kinase cAMP-activated catalytic subunit beta)
- PSENEN (presenilin enhancer, gamma-secretase subunit)
- RARRES1 (retinoic acid receptor responder 1)
- RARRES2 (retinoic acid receptor responder 2)
- RBP1 (retinol binding protein 1)
- RGS1 (regulator of G protein signaling 1)
- RGS2 (regulator of G protein signaling 2)
- RHOB (ras homolog family member B)
- RUBCNL (rubicon like autophagy enhancer)
- SAT1 (spermidine/spermine N1-acetyltransferase 1)
- SELENBP1 (selenium binding protein 1)
- SEPTIN2 (septin 2)
- SERPINE2 (serpin family E member 2)
- SERPINF1 (serpin family F member 1)
- SF3B1 (splicing factor 3b subunit 1)
- SFN (stratifin)
- SGK1 (serum/glucocorticoid regulated kinase 1)
- SIK1 (salt inducible kinase 1)
- SLC25A1 (solute carrier family 25 member 1)
- SLC26A2 (solute carrier family 26 member 2)
- SOX4 (SRY-box transcription factor 4)
- TM7SF2 (transmembrane 7 superfamily member 2)
- TMSB15A (thymosin beta 15A)
- TNFAIP3 (TNF alpha induced protein 3)
- TNFSF10 (TNF superfamily member 10)
- TNNC1 (troponin C1, slow skeletal and cardiac type)
- TPD52L1 (TPD52 like 1)
- TRIB1 (tribbles pseudokinase 1)
- TSC22D3 (TSC22 domain family member 3)
- TSPAN13 (tetraspanin 13)
- YWHAE (tyrosine 3-monooxygenase/tryptophan 5-monooxygenase activation protein epsilon)
- ZFP36 (ZFP36 zinc finger CCCH-type)

Decreased expression (173):
ZBED5, JADE1, CHD7, TSC22D2, ACBD3, DCLK1, ZBTB1, ZNF22, ADNP, EXOSC8, LIPT1, ZCCHC2, CHD1, MTF2, RRS1, RBM15, NUFIP1, ATF1, COIL, RNF128, HIC2, NRN1, GRWD1, TEX10, RPS11,
TIMM9, FAM193A, CDK8, MID1, N4BP2L2, ARHGEF2, YTHDF3, PRPF4, SNRPG, NET1, ZNF84, DYRK2, CEP350, WAPL, MED13, SLC30A1, PRRC2C, ZMYM2, NUP50, SPRY2, TFF1, CHSY1, KIAA0485, CD200, TGIF1,
DYRK1A, NCK1, ZC3H4, NOL11, UTP14C, PLEKHA5, EED, JMJD6, RMI1, DBF4, TAF9, ZNF263, PLAC8, ZNF232, TIPARP, CEP76, MSANTD2, TASOR2, ELMO1, PDS5B, RSBN1, DKK1, ZNF189, KLHL9, IGF2BP3,
MED21, ASF1A, SLC7A1, PPARG, TRIM32, PTRH2, SRGN, ZBTB35, PCF11, CRY1, METTL13, PSMD5, FASTKD5, SPINK1, GALNT6, THUMPD1, CDKN2AIP, KANK1, MGA, RFC3, MAPK6, OBI1, MAK16, NRIP1, FAM222B,
TRIM29, POLR1D, NUP153, WEE1, PATZ1, FNBP1L, TRIM33, PALB2, ZBTB11, MIS12, RIN2, ISG20L2, KYNU, ELANE, CDC50B, TRAPPC3, ZZZ3, TACC2, SMG8, CTSG, LPL, ALKBH1, NUP62, SERPINB5, FBXO28,
ZCCHC8, RNMT, WDR3, CCNA2, OXTR, USP1, RNF4, CCNF, RREB1, GINS1, ABL1, FBXO34, C2CD5, CDC25A, EIF4ENIF1, RNF6, TBP, SUV39H1, UMPS, IPO7, NXT1, MRFAP1L1, NEDD9, MGLL, NTRK2,
KRABD4, RCHY1, AURKA, CDCA4, GTF2E1, CSTF1, RNF111, FOXJ3, CCND2, CHIC2, SCGB2A2, AP5M1, CRYBG1, RPP38, DUSP4, NAV2, TMEM11, NOP16, MTPAP, MTERF3, KEAP1, RRP8, CDK7
